# CPC002 HCC515 24H-BRD-K56515112 (medrysone)-10.0

Organism: Homo sapiens
Source: Enrichr library LINCS L1000 Chem Pert
Set type: genes differentially expressed after treatment with a drug or compound
Resource: https://clue.io/

Up-regulated or higher (87):
- ABHD2 (abhydrolase domain containing 2, acylglycerol lipase)
- ADCY9 (adenylate cyclase 9)
- ADRB3 (adrenoceptor beta 3)
- AGO2 (argonaute RISC catalytic component 2)
- APBA1 (amyloid beta precursor protein binding family A member 1)
- ARFIP1 (ARF interacting protein 1)
- ARHGAP33 (Rho GTPase activating protein 33)
- ARHGAP35 (Rho GTPase activating protein 35)
- ARID5B (AT-rich interaction domain 5B)
- ATF7IP (activating transcription factor 7 interacting protein)
- ATP2B1 (ATPase plasma membrane Ca2+ transporting 1)
- ATP2B2 (ATPase plasma membrane Ca2+ transporting 2)
- ATP2C1 (ATPase secretory pathway Ca2+ transporting 1)
- ATXN10 (ataxin 10)
- BCKDK (branched chain keto acid dehydrogenase kinase)
- BCL10 (BCL10 immune signaling adaptor)
- BCL6 (BCL6 transcription repressor)
- BLNK (B cell linker)
- BLOC1S1 (biogenesis of lysosomal organelles complex 1 subunit 1)
- BMP10 (bone morphogenetic protein 10)
- C11orf71 (chromosome 11 open reading frame 71)
- C6orf62 (chromosome 6 open reading frame 62)
- CCR9 (C-C motif chemokine receptor 9)
- CD6 (CD6 molecule)
- CLCNKB (chloride voltage-gated channel Kb)
- CLSTN3 (calsyntenin 3)
- CYP1A2 (cytochrome P450 family 1 subfamily A member 2)
- DNAJA2 (DnaJ heat shock protein family (Hsp40) member A2)
- DYNLL1 (dynein light chain LC8-type 1)
- EN1 (engrailed homeobox 1)
- EPB41L3 (erythrocyte membrane protein band 4.1 like 3)
- ERC2 (ELKS/RAB6-interacting/CAST family member 2)
- ERG (ETS transcription factor ERG)
- ESR1 (estrogen receptor 1)
- ETF1 (eukaryotic translation termination factor 1)
- FAS (Fas cell surface death receptor)
- FRZB (frizzled related protein)
- GBE1 (1,4-alpha-glucan branching enzyme 1)
- GHRHR (growth hormone releasing hormone receptor)
- GINS2 (GINS complex subunit 2)
- GNAT1 (G protein subunit alpha transducin 1)
- GNL3L (G protein nucleolar 3 like)
- H3C8 (H3 clustered histone 8)
- HESX1 (HESX homeobox 1)
- IL1R1 (interleukin 1 receptor type 1)
- ITGB4 (integrin subunit beta 4)
- LGI1 (leucine rich glioma inactivated 1)
- NFIB (nuclear factor I B)
- NOL3 (nucleolar protein 3)
- NQO2 (N-ribosyldihydronicotinamide:quinone dehydrogenase 2)
- PCM1 (pericentriolar material 1)
- PHKB (phosphorylase kinase regulatory subunit beta)
- PLP1 (proteolipid protein 1)
- PLS3 (plastin 3)
- PLSCR2 (phospholipid scramblase 2)
- PLSCR4 (phospholipid scramblase 4)
- PLXDC1 (plexin domain containing 1)
- PLXNA1 (plexin A1)
- PLXNB1 (plexin B1)
- POP5 (POP5 ribonuclease P/MRP subunit)
- PRCP (prolylcarboxypeptidase)
- PRKAR1A (protein kinase cAMP-dependent type I regulatory subunit alpha)
- RAP1GAP (RAP1 GTPase activating protein)
- RASA1 (RAS p21 protein activator 1)
- RASGRF1 (Ras protein specific guanine nucleotide releasing factor 1)
- RFPL2 (ret finger protein like 2)
- RFX1 (regulatory factor X1)
- RIMS2 (regulating synaptic membrane exocytosis 2)
- RNH1 (ribonuclease/angiogenin inhibitor 1)
- RPL18 (ribosomal protein L18)
- SERPINB3 (serpin family B member 3)
- SIKE1 (suppressor of IKBKE 1)
- SLC14A2 (solute carrier family 14 member 2)
- SLC22A1 (solute carrier family 22 member 1)
- SLC22A5 (solute carrier family 22 member 5)
- SLC29A1 (solute carrier family 29 member 1 (Augustine blood group))
- SLC30A10 (solute carrier family 30 member 10)
- SLC38A6 (solute carrier family 38 member 6)
- SLC3A2 (solute carrier family 3 member 2)
- SMNDC1 (survival motor neuron domain containing 1)
- SPN (sialophorin)
- SPPL2B (signal peptide peptidase like 2B)
- SQLE (squalene epoxidase)
- SRGN (serglycin)
- SSTR3 (somatostatin receptor 3)
- TRIM13 (tripartite motif containing 13)
- WIPF2 (WAS/WASL interacting protein family member 2)

Down-regulated or lower (46):
- CA14 (carbonic anhydrase 14)
- NOP14-AS1 (NOP14 antisense RNA 1)
- DPY19L2P2 (DPY19L2 pseudogene 2)
- CCDC30 (coiled-coil domain containing 30)
- LHX1 (LIM homeobox 1)
- CD7 (CD7 molecule)
- PTPN21 (protein tyrosine phosphatase non-receptor type 21)
- CCHCR1 (coiled-coil alpha-helical rod protein 1)
- EFCAB11 (EF-hand calcium binding domain 11)
- ARF6 (ARF GTPase 6)
- ALDH9A1 (aldehyde dehydrogenase 9 family member A1)
- KLK8 (kallikrein related peptidase 8)
- CHIC2 (cysteine rich hydrophobic domain 2)
- ALDOA (aldolase, fructose-bisphosphate A)
- MVB12B (multivesicular body subunit 12B)
- KHDRBS3 (KH RNA binding domain containing, signal transduction associated 3)
- OGT (O-linked N-acetylglucosamine (GlcNAc) transferase)
- ATN1 (atrophin 1)
- BIN1 (bridging integrator 1)
- CTRL (chymotrypsin like)
- CD163 (CD163 molecule)
- TALDO1 (transaldolase 1)
- CAPN9 (calpain 9)
- NPR1 (natriuretic peptide receptor 1)
- PIGB (phosphatidylinositol glycan anchor biosynthesis class B)
- NTRK2 (neurotrophic receptor tyrosine kinase 2)
- GPRASP3 (G protein-coupled receptor associated sorting protein family member 3)
- CLEC2B (C-type lectin domain family 2 member B)
- BCLAF1 (BCL2 associated transcription factor 1)
- CEBPB (CCAAT enhancer binding protein beta)
- TRAPPC6A (trafficking protein particle complex subunit 6A)
- CACNA1I (calcium voltage-gated channel subunit alpha1 I)
- TFAP2A (transcription factor AP-2 alpha)
- PSORS1C2 (psoriasis susceptibility 1 candidate 2)
- CLEC1B (C-type lectin domain family 1 member B)
- FKBP14 (FKBP prolyl isomerase 14)
- CHRNA4 (cholinergic receptor nicotinic alpha 4 subunit)
- EPAS1 (endothelial PAS domain protein 1)
- NUP214 (nucleoporin 214)
- GINS3 (GINS complex subunit 3)
- PRNP (prion protein (Kanno blood group))
- KAT7 (lysine acetyltransferase 7)
- TANC2 (tetratricopeptide repeat, ankyrin repeat and coiled-coil containing 2)
- CDV3 (CDV3 homolog)
- KIR3DL1 (killer cell immunoglobulin like receptor, three Ig domains and long cytoplasmic tail 1)
- SATB1 (SATB homeobox 1)
